Set: Azithromycin (hydrate)_NCI-H1792
Species: Homo sapiens
Database: Harmonizome dataset Tahoe Therapeutics Tahoe 100M Perturbation Atlas
Description: Azithromycin (hydrate) perturbation in NCI-H1792 cell line (Tahoe Therapeutics)
Set type: drug perturbation
Association: gene-drug perturbation associations by differential expression of gene following drug perturbation
Measurement: gene expression by RNA-seq

Increased expression (100):
- AKAP12 (A-kinase anchoring protein 12)
- ITGA2 (integrin subunit alpha 2)
- GLCCI1 (glucocorticoid induced 1)
- RAI14 (retinoic acid induced 14)
- MAGI2 (membrane associated guanylate kinase, WW and PDZ domain containing 2)
- PITPNC1 (phosphatidylinositol transfer protein cytoplasmic 1)
- NTN4 (netrin 4)
- SIPA1L1 (signal induced proliferation associated 1 like 1)
- ARHGAP5 (Rho GTPase activating protein 5)
- CAMK1D (calcium/calmodulin dependent protein kinase ID)
- ABTB2 (ankyrin repeat and BTB domain containing 2)
- ANTXR2 (ANTXR cell adhesion molecule 2)
- EIF2AK2 (eukaryotic translation initiation factor 2 alpha kinase 2)
- SMAD3 (SMAD family member 3)
- LHFPL2 (LHFPL tetraspan subfamily member 2)
- FN1 (fibronectin 1)
- PMEPA1 (prostate transmembrane protein, androgen induced 1)
- WWTR1 (WW domain containing transcription regulator 1)
- ZNF638 (zinc finger protein 638)
- HMGA2 (high mobility group AT-hook 2)
- IFI44L (interferon induced protein 44 like)
- PARP14 (poly(ADP-ribose) polymerase family member 14)
- NAP1L1 (nucleosome assembly protein 1 like 1)
- DCBLD2 (discoidin, CUB and LCCL domain containing 2)
- BNIP3 (BCL2 interacting protein 3)
- EXT1 (exostosin glycosyltransferase 1)
- VMP1 (vacuole membrane protein 1)
- MAP4K4 (mitogen-activated protein kinase kinase kinase kinase 4)
- ADD3 (adducin 3)
- ZEB2 (zinc finger E-box binding homeobox 2)
- STK38L (serine/threonine kinase 38 like)
- SQSTM1 (sequestosome 1)
- ENO1 (enolase 1)
- OPTN (optineurin)
- SAMD9 (sterile alpha motif domain containing 9)
- HSP90AA1 (heat shock protein 90 alpha family class A member 1)
- HIVEP2 (HIVEP zinc finger 2)
- ASPH (aspartate beta-hydroxylase)
- NRP1 (neuropilin 1)
- IRAK2 (interleukin 1 receptor associated kinase 2)
- PLOD2 (procollagen-lysine,2-oxoglutarate 5-dioxygenase 2)
- HNRNPU (heterogeneous nuclear ribonucleoprotein U)
- VEGFA (vascular endothelial growth factor A)
- CD55 (CD55 molecule (Cromer blood group))
- ADAMTS14 (ADAM metallopeptidase with thrombospondin type 1 motif 14)
- NAV2 (neuron navigator 2)
- KTN1 (kinectin 1)
- SKIL (SKI like proto-oncogene)
- SYT1 (synaptotagmin 1)
- RND3 (Rho family GTPase 3)
- DST (dystonin)
- LOXL2 (lysyl oxidase like 2)
- ECE1 (endothelin converting enzyme 1)
- EHBP1 (EH domain binding protein 1)
- MYO10 (myosin X)
- PDGFA (platelet derived growth factor subunit A)
- HIPK2 (homeodomain interacting protein kinase 2)
- DSG2 (desmoglein 2)
- NR3C1 (nuclear receptor subfamily 3 group C member 1)
- RPS6 (ribosomal protein S6)
- KSR1 (kinase suppressor of ras 1)
- PLIN2 (perilipin 2)
- FNIP2 (folliculin interacting protein 2)
- FER (FER tyrosine kinase)
- FHL2 (four and a half LIM domains 2)
- SVIL (supervillin)
- ITGAV (integrin subunit alpha V)
- BAZ1A (bromodomain adjacent to zinc finger domain 1A)
- NAV1 (neuron navigator 1)
- BIRC3 (baculoviral IAP repeat containing 3)
- LIPG (lipase G, endothelial type)
- LAMC1 (laminin subunit gamma 1)
- KYNU (kynureninase)
- SLC4A7 (solute carrier family 4 member 7)
- ANXA10 (annexin A10)
- ANGPTL4 (angiopoietin like 4)
- BTG1 (BTG anti-proliferation factor 1)
- CDCP1 (CUB domain containing protein 1)
- PTK2 (protein tyrosine kinase 2)
- SEMA3C (semaphorin 3C)
- B4GALT5 (beta-1,4-galactosyltransferase 5)
- BAZ1B (bromodomain adjacent to zinc finger domain 1B)
- B2M (beta-2-microglobulin)
- GYS1 (glycogen synthase 1)
- GNGT1 (G protein subunit gamma transducin 1)
- IL6ST (interleukin 6 cytokine family signal transducer)
- FHIT (fragile histidine triad diadenosine triphosphatase)
- AADAC (arylacetamide deacetylase)
- RPS12 (ribosomal protein S12)
- ITPRID2 (ITPR interacting domain containing 2)
- ALCAM (activated leukocyte cell adhesion molecule)
- TOP6BL (TOP6B like initiator of meiotic double strand breaks)
- PALLD (palladin, cytoskeletal associated protein)
- BMPR2 (bone morphogenetic protein receptor type 2)
- NFE2L1 (NFE2 like bZIP transcription factor 1)
- BICD1 (BICD cargo adaptor 1)
- CDC42BPA (CDC42 binding protein kinase alpha)
- MAML2 (mastermind like transcriptional coactivator 2)
- SAMD9L (sterile alpha motif domain containing 9 like)
- NRDC (nardilysin convertase)

Decreased expression (100):
- NAMPT (nicotinamide phosphoribosyltransferase)
- TMSB10 (thymosin beta 10)
- PDE4D (phosphodiesterase 4D)
- CXCL8 (C-X-C motif chemokine ligand 8)
- GAPDH (glyceraldehyde-3-phosphate dehydrogenase)
- USP34 (ubiquitin specific peptidase 34)
- SERPINE1 (serpin family E member 1)
- RBM39 (RNA binding motif protein 39)
- OSMR (oncostatin M receptor)
- P4HB (prolyl 4-hydroxylase subunit beta)
- RICTOR (RPTOR independent companion of MTOR complex 2)
- SOD2 (superoxide dismutase 2)
- CDH13 (cadherin 13)
- SDK1 (sidekick cell adhesion molecule 1)
- GPC6 (glypican 6)
- DPYD (dihydropyrimidine dehydrogenase)
- FNDC3B (fibronectin type III domain containing 3B)
- KMT2C (lysine methyltransferase 2C)
- LOX (lysyl oxidase)
- RAB1A (RAB1A, member RAS oncogene family)
- COPA (coat protein complex I subunit alpha)
- EGR1 (early growth response 1)
- DDIT3 (DNA damage inducible transcript 3)
- AGAP1 (ArfGAP with GTPase domain, ankyrin repeat and PH domain 1)
- RBMS3 (RNA binding motif single stranded interacting protein 3)
- PTGS2 (prostaglandin-endoperoxide synthase 2)
- FTL (ferritin light chain)
- COL12A1 (collagen type XII alpha 1 chain)
- PCBP2 (poly(rC) binding protein 2)
- UBR5 (ubiquitin protein ligase E3 component n-recognin 5)
- GOLGA4 (golgin A4)
- TNNC1 (troponin C1, slow skeletal and cardiac type)
- NEDD4L (NEDD4 like E3 ubiquitin protein ligase)
- CNOT2 (CCR4-NOT transcription complex subunit 2)
- MORF4L2 (mortality factor 4 like 2)
- NCOA7 (nuclear receptor coactivator 7)
- RBPJ (recombination signal binding protein for immunoglobulin kappa J region)
- MRPS6 (mitochondrial ribosomal protein S6)
- RAP1B (RAP1B, member of RAS oncogene family)
- BIRC6 (baculoviral IAP repeat containing 6)
- PID1 (phosphotyrosine interaction domain containing 1)
- SPRED2 (sprouty related EVH1 domain containing 2)
- CSGALNACT1 (chondroitin sulfate N-acetylgalactosaminyltransferase 1)
- TAS2R14 (taste 2 receptor member 14)
- ARF4 (ARF GTPase 4)
- MON2 (MON2 regulator of endosome-to-Golgi trafficking)
- NPC1 (NPC intracellular cholesterol transporter 1)
- FUT8 (fucosyltransferase 8)
- MBD5 (methyl-CpG binding domain protein 5)
- SBF2 (SET binding factor 2)
- GRB10 (growth factor receptor bound protein 10)
- PTPN12 (protein tyrosine phosphatase non-receptor type 12)
- COG5 (component of oligomeric golgi complex 5)
- FAM20C (FAM20C golgi associated secretory pathway kinase)
- ABL2 (ABL proto-oncogene 2, non-receptor tyrosine kinase)
- PCNX1 (pecanex 1)
- RERE (arginine-glutamic acid dipeptide repeats)
- TRPS1 (transcriptional repressor GATA binding 1)
- UBA6 (ubiquitin like modifier activating enzyme 6)
- CD44 (CD44 molecule (IN blood group))
- MCL1 (MCL1 apoptosis regulator, BCL2 family member)
- NRG1 (neuregulin 1)
- BLZF1 (basic leucine zipper nuclear factor 1)
- LMAN1 (lectin, mannose binding 1)
- TBC1D22A (TBC1 domain family member 22A)
- PARD3 (par-3 family cell polarity regulator)
- UBR4 (ubiquitin protein ligase E3 component n-recognin 4)
- SEC31A (SEC31 homolog A, COPII component)
- SRP54 (signal recognition particle 54)
- CD109 (CD109 molecule)
- SRGAP1 (SLIT-ROBO Rho GTPase activating protein 1)
- BTBD9 (BTB domain containing 9)
- POTEF (POTE ankyrin domain family member F)
- TMEM263 (transmembrane protein 263)
- HDLBP (high density lipoprotein binding protein)
- HDAC4 (histone deacetylase 4)
- MYC (MYC proto-oncogene, bHLH transcription factor)
- ANK3 (ankyrin 3)
- NFKBIZ (NFKB inhibitor zeta)
- KDM3A (lysine demethylase 3A)
- ZFAND3 (zinc finger AN1-type containing 3)
- PIK3C2A (phosphatidylinositol-4-phosphate 3-kinase catalytic subunit type 2 alpha)
- BRIP1 (BRCA1 interacting DNA helicase 1)
- PLCB1 (phospholipase C beta 1)
- RAB7A (RAB7A, member RAS oncogene family)
- CTNNBL1 (catenin beta like 1)
- HNRNPC (heterogeneous nuclear ribonucleoprotein C)
- APBB2 (amyloid beta precursor protein binding family B member 2)
- ATF6 (activating transcription factor 6)
- CDK17 (cyclin dependent kinase 17)
- ABCA1 (ATP binding cassette subfamily A member 1)
- ANKRD17 (ankyrin repeat domain 17)
- MYO1B (myosin IB)
- RB1CC1 (RB1 inducible coiled-coil 1)
- FTH1 (ferritin heavy chain 1)
- SND1 (staphylococcal nuclease and tudor domain containing 1)
- SEC22A (SEC22 homolog A, vesicle trafficking protein)
- PNPT1 (polyribonucleotide nucleotidyltransferase 1)
- TRPC4AP (transient receptor potential cation channel subfamily C member 4 associated protein)
- USP3 (ubiquitin specific peptidase 3)
